CPC009 A549 24H-BRD-K98896788-10.0
Homo sapiens, Enrichr library LINCS L1000 Chem Pert

Set type: genes differentially expressed after treatment with a drug or compound
Resource: https://clue.io/

Up-regulated or higher (53):
- ABCA5 (ATP binding cassette subfamily A member 5)
- ABCA6 (ATP binding cassette subfamily A member 6)
- ACTL7A (actin like 7A)
- ADAMTS8 (ADAM metallopeptidase with thrombospondin type 1 motif 8)
- ADD3 (adducin 3)
- ALDH1A3 (aldehyde dehydrogenase 1 family member A3)
- ARF6 (ARF GTPase 6)
- ARHGAP19 (Rho GTPase activating protein 19)
- BAZ2A (bromodomain adjacent to zinc finger domain 2A)
- BLTP1 (bridge-like lipid transfer protein family member 1)
- BMP15 (bone morphogenetic protein 15)
- BNIP3 (BCL2 interacting protein 3)
- C10orf95 (chromosome 10 open reading frame 95)
- CETN3 (centrin 3)
- CHCHD7 (coiled-coil-helix-coiled-coil-helix domain containing 7)
- CLCNKB (chloride voltage-gated channel Kb)
- CLU (clusterin)
- COL4A3 (collagen type IV alpha 3 chain)
- CROCCP3 (CROCC pseudogene 3)
- CTSE (cathepsin E)
- CTSS (cathepsin S)
- DICER1 (dicer 1, ribonuclease III)
- DPYSL4 (dihydropyrimidinase like 4)
- DR1 (down-regulator of transcription 1)
- EHBP1 (EH domain binding protein 1)
- ENSA (endosulfine alpha)
- FKBP1A (FKBP prolyl isomerase 1A)
- FRMPD1 (FERM and PDZ domain containing 1)
- GABPB1 (GA binding protein transcription factor subunit beta 1)
- GNG5 (G protein subunit gamma 5)
- GNL3L (G protein nucleolar 3 like)
- HTR3A (5-hydroxytryptamine receptor 3A)
- IL16 (interleukin 16)
- ITFG2 (integrin alpha FG-GAP repeat containing 2)
- KAT7 (lysine acetyltransferase 7)
- KNL1 (kinetochore scaffold 1)
- MIA2 (MIA SH3 domain ER export factor 2)
- NCKAP1 (NCK associated protein 1)
- NOL7 (nucleolar protein 7)
- NPY4R (neuropeptide Y receptor Y4)
- NRXN2 (neurexin 2)
- OGT (O-linked N-acetylglucosamine (GlcNAc) transferase)
- PRY (PTPN13 like Y-linked)
- RBM23 (RNA binding motif protein 23)
- TAF7L (TATA-box binding protein associated factor 7 like)
- TXN (thioredoxin)
- VIPAS39 (VPS33B interacting protein, apical-basolateral polarity regulator, spe-39 homolog)
- WASHC3 (WASH complex subunit 3)
- WDR7 (WD repeat domain 7)
- ZNF862 (zinc finger protein 862)
- ZSCAN18 (zinc finger and SCAN domain containing 18)
- ZSCAN2 (zinc finger and SCAN domain containing 2)
- ZWILCH (zwilch kinetochore protein)

Down-regulated or lower (109):
AAK1, ABCG1, ABO, ACACB, ACAP1, ACAT2, ACOX1, ADAM28, ADM, AGPAT1, AKAP13, ALOXE3, ANAPC5, ANGPT2, ANK2, ANXA2P2, APBB2, APOOL, ARTN, ATF4, ATF6, ATF7IP, ATXN2L, AVIL, BOP1,
C6orf47, CAPN10, CCDC6, CCL5, CCNL1, CDC14A, CDC42EP1, CLDN18, COPE, COPZ2, CORO1A, CXCR4, CYB5B, CYP4A11, CYP4F11, DBP, DGCR6L, DNAH17, DNAJC4, DNAJC6, DPT, DTX3, DUSP4, DYNLL1, E2F2,
EHMT1, EIF5A2, ELAC2, EPOR, EPS8, FDFT1, FEZ2, FGFR2, FLOT1, FRZB, FST, FSTL3, GABBR2, GART, GAS1, GATA3, GNAS, GRN, GYG2, GYPA, HCG4B, HK1, HMBS, IGF1R, IL15,
INPP1, KHDC4, LAMA2, LAMA3, LIN7A, LOXL1, LSR, MAPKBP1, NALF2, NPRL2, NR2E3, OPLAH, OTUB1, PIN1, PLA2G4A, PLEKHJ1, PPIG, PRB1, PROM1, PSME2, PTP4A2, PVR, RAB3GAP1, RAC2, RBM15B,
RXYLT1, STAMBP, SUGCT, TMEM109, TMEM258, TOP2A, TPD52L2, VAT1, VPS28
